CPC014 A549 24H-t5323840-10.0
Homo sapiens, Enrichr library LINCS L1000 Chem Pert

Set type: genes differentially expressed after treatment with a drug or compound
Resource: https://clue.io/

Up-regulated or higher (81):
CDC14A, WNT7A, DNMT1, CARD8, TM6SF1, SFRP1, LGR4, PTPRO, OGFRL1, ALDH1L1, OR1D2, HUNK, EIF3K, IL16, ING1, ACSF2, PKLR, PRNP, DGCR6L, ALG8, ZNF629, PPIA, PPFIBP2, TM4SF1, TANC2,
PPP2R5D, APOE, GNAT1, NPEPL1, TBX10, KCNJ12, GGT1, ATXN2L, KIAA0509, ACTL7A, ALG12, DNAJC6, PGGT1B, HUS1, NPBWR2, RREB1, LOC100508797, UBAP2L, C2CD5, PRR14, ITCH, PNOC, INF2, FGFR4, TCF12,
PPP1R9A, PTGDR, MAP4K5, TCF20, MAPRE3, WSB2, MGRN1, LMO4, CEBPZ, TALDO1, IGKC, QKI, KCNN4, ITIH4, DNM1L, NRXN2, NOX4, PTMA, DYRK2, PMP22, DCAF11, IFNW1, EDEM1, P2RY2, TAX1BP1,
RTN3, L1CAM, AKAP13, NAV2, OGT, ACOX1

Down-regulated or lower (60):
- ACO2 (aconitase 2)
- ADCY1 (adenylate cyclase 1)
- ADGRB1 (adhesion G protein-coupled receptor B1)
- ADGRB3 (adhesion G protein-coupled receptor B3)
- ANXA5 (annexin A5)
- ARMH3 (armadillo like helical domain containing 3)
- ASB1 (ankyrin repeat and SOCS box containing 1)
- ATP2B2 (ATPase plasma membrane Ca2+ transporting 2)
- ATP6V1D (ATPase H+ transporting V1 subunit D)
- ATP9A (ATPase phospholipid transporting 9A)
- ATXN7L1 (ataxin 7 like 1)
- B3GALT1 (beta-1,3-galactosyltransferase 1)
- B4GALT3 (beta-1,4-galactosyltransferase 3)
- BABAM2 (BRISC and BRCA1 A complex member 2)
- BAHD1 (bromo adjacent homology domain containing 1)
- BCAT2 (branched chain amino acid transaminase 2)
- BTC (betacellulin)
- CCL19 (C-C motif chemokine ligand 19)
- CCL5 (C-C motif chemokine ligand 5)
- CD86 (CD86 molecule)
- CDC27 (cell division cycle 27)
- CEP135 (centrosomal protein 135)
- CFLAR (CASP8 and FADD like apoptosis regulator)
- CHI3L1 (chitinase 3 like 1)
- CIAO3 (cytosolic iron-sulfur assembly component 3)
- CIB2 (calcium and integrin binding family member 2)
- CLDN7 (claudin 7)
- CNTLN (centlein)
- COPS8 (COP9 signalosome subunit 8)
- CORO1A (coronin 1A)
- CRYZ (crystallin zeta)
- CYP3A43 (cytochrome P450 family 3 subfamily A member 43)
- DAXX (death domain associated protein)
- DENR (density regulated re-initiation and release factor)
- DNAH3 (dynein axonemal heavy chain 3)
- DRD1 (dopamine receptor D1)
- DUSP3 (dual specificity phosphatase 3)
- EHD1 (EH domain containing 1)
- EHMT1 (euchromatic histone lysine methyltransferase 1)
- ERG (ETS transcription factor ERG)
- ESRRA (estrogen related receptor alpha)
- ESS2 (ess-2 spliceosome associated protein)
- FMO2 (flavin containing dimethylaniline monoxygenase 2)
- GCAT (glycine C-acetyltransferase)
- GNPDA1 (glucosamine-6-phosphate deaminase 1)
- GREM2 (gremlin 2, DAN family BMP antagonist)
- HCG4 (HLA complex group 4)
- HROB (homologous recombination factor with OB-fold)
- KIFBP (kinesin family binding protein)
- MELK (maternal embryonic leucine zipper kinase)
- NGRN (neugrin, neurite outgrowth associated)
- NOP14-AS1 (NOP14 antisense RNA 1)
- OXCT1 (3-oxoacid CoA-transferase 1)
- PTK2B (protein tyrosine kinase 2 beta)
- RAB27A (RAB27A, member RAS oncogene family)
- RETREG2 (reticulophagy regulator family member 2)
- SLC35F2 (solute carrier family 35 member F2)
- SPX (spexin hormone)
- STAT5B (signal transducer and activator of transcription 5B)
- TNFRSF4 (TNF receptor superfamily member 4)
